Organism: Homo sapiens
Source: CM4AI KOLF21J CRISPRi Gene Perturbation Atlas, Harmonizome

Up-regulated genes (290):
A1CF ACAN ADAMTS9 AIFM3 ALB ANKRD40CL ANKRD63 ANTXR1 AP3M1 AQP7 ARHGAP20 ARHGDIA ARMCX5-GPRASP2 ATF6 ATP5IF1 BBC3 BCL2L15 BCORL1 BLNK BMP5 BOLL BTG4 C11orf87 C13orf42 C16orf46
C1QL2 C22orf15 C5 C6orf58 C8B CATSPERH CCDC179 CCDC66 CCDC9B CCN6 CD19 CD1D CDC42SE2 CEBPE CEP85 CFHR3 CHAF1A CIB4 CIMAP2 CKMT1B CLDN16 CLK4 CNTFR CNTNAP4 CPB2
CPSF1 CRYGN CTXND1 CXCL16 CYP11A1 CYP2B6 CYP46A1 DCAF12 DIP2B DMGDH DNAI2 DNAI7 DSCAML1 EBF2 EIF4G3 EIF4H EIF6 ENTPD8 EPPIN ERCC6L ERICH5 EVI2A EVL FAM135B FAM228A
FBXO15 FHAD1 FHIP2B FKBP1B FKBP1C FMN2 FOSB FPR1 FPR3 FRAT1 GABRA6 GAL3ST2 GALR2 GATAD2B GET1 GET4 GLUD2 GOLGA6C GOLGA8J GPATCH8 GPR135 GPR87 GPRC5A GPSM3 GRAP
H2AC16 H2AC19 H2BC15 HBA1 HCRT HES7 HGD HIGD1C HMG20A HORMAD2 HPX HTR3C ICAM2 IDH2 IGFBP4 IGSF11 ILDR2 IMPA1 INHBC INTS9 IP6K1 IRF8 ISL1 ITCH ITGAM
ITPRID1 ITSN2 KANSL1L KCNK13 KHSRP KIAA1755 KLHL35 KMT2D KRT86 LANCL3 LETM2 LGSN LOC124906010 LRP10 LRRC24 LTBP2 LZTS1 MAL MAPK10 MB MBD3L3 MEOX1 MIER1 MLC1 MMP17
MRC1 MSX1 MYADML2 MYOC NDST4 NDUFAF4 NGB NOG NPIPB9 NPPC NTN1 NTRK2 NUTM2G NWD1 NXPE4 OAS3 OR13A1 OR14A16 OR2A12 OR52N2 OSTN OTOP2 OXGR1 P2RX1 PALMD
PARP1 PARP10 PCDH9 PDCD5 PDPK1 PDZD9 PEAK3 PGF PHACTR2 PHACTR3 PIK3C2G PIK3R6 PITPNB PLA2G2F PLA2G4C PLCH2 PM20D1 PML POSTN POU5F2 PP2D1 PPFIBP1 PPP1R2C PPY PRICKLE4
PROP1 PRR4 PRSS51 PTGER3 PTPN20 PTPRH PTPRT RAB36 RAI2 RASAL1 RASSF2 RCAN1 RETN RING1 RNF24 RPS12 RPS19 RPS4X RSPH10B2 RUMY3 S100B SCARA5 SCGN SCIN SERPINC1
SETDB1 SHCBP1L SHISA9 SIDT1 SLC11A1 SLC28A1 SLC30A4 SLC36A1 SLC36A2 SLC39A5 SLC6A1 SLC6A2 SLC71A2 SMPD3 SPATA31C1 SPATA46 SPI1 SPINK14 SPINK4 SPMAP2L SPPL3 SRD5A2 SSTR5 SUN3 SUPT20HL1
SUSD3 SYT7 TARS1 TAS2R31 TCEA3 TCN1 TDRD10 TECTB THEMIS THSD7B TLR4 TMEM140 TMIGD1 TMIGD2 TOMM20L TPBGL TPSB2 TRAM1L1 TRAPPC13 TRH TRIM74 TSPAN32 TTC29 TTLL8 TTR
UBA7 UGT1A8 UMOD VCX3B VMP1 VPREB3 VSIR WEE2 WFDC8 XKR9 XPNPEP2 ZC3H11C ZFP92 ZNF423 ZPBP

Silenced gene: IWS1
